Organism: Homo sapiens
Source: Harmonizome dataset Tahoe Therapeutics Tahoe 100M Perturbation Atlas
Set type: drug perturbation
Association: gene-drug perturbation associations by differential expression of gene following drug perturbation
Measurement: gene expression by RNA-seq

Increased expression (100):
PLOD2, AKAP12, MT2A, SOD2, ERO1A, IGFBP3, PHLDB2, HSP90B1, ELL2, FTH1, WWOX, PM20D1, GBE1, IL6, EZR, ZSWIM6, ATXN1, COXFA4L3, ABL2, PDIA3, MYH9, FNDC3B, SFTPA2, SYNE2, MACF1,
CYP24A1, GALNT2, NDRG1, PTPRJ, HSPA5, ABTB2, FLNB, EPAS1, SERPINE2, TANC2, TRIO, DYNC1H1, KIAA0319, RPLP1, AHNAK2, POLR2A, SQSTM1, FOS, EXT1, GOLGB1, TAF15, CSNK1A1, HIVEP2, RPS6, SAMD4A,
PRELID2, MLLT10, RABGEF1, LRRFIP1, HLA-E, FN1, JUN, PLEC, P4HA1, GFPT1, GCLC, CLIP1, WAC, CD55, HSPA8, GOLGA4, NBEAL1, HLA-B, IER3, CLIC4, AHNAK, FOSB, ANXA1, KTN1, DSE,
PYGL, OPTN, IRAK2, SPTBN1, LAMC2, CYP20A1, MLF1, DSPP, CD44, ATP2B4, JMJD1C, ECPAS, IMMP2L, USP53, SPTAN1, ITGAV, SEC23A, NFKB1, UBE2E2, SLC9A1, CLIP2, MCL1, DAAM1, EEF2, PPP1R15A

Decreased expression (100):
- ROBO2 (roundabout guidance receptor 2)
- HSP90AA1 (heat shock protein 90 alpha family class A member 1)
- GAPDH (glyceraldehyde-3-phosphate dehydrogenase)
- SLC38A2 (solute carrier family 38 member 2)
- FTL (ferritin light chain)
- TMSB10 (thymosin beta 10)
- THSD4 (thrombospondin type 1 domain containing 4)
- PABPC1 (poly(A) binding protein cytoplasmic 1)
- TXNRD1 (thioredoxin reductase 1)
- GRAMD1B (GRAM domain containing 1B)
- TFPI2 (tissue factor pathway inhibitor 2)
- PITPNC1 (phosphatidylinositol transfer protein cytoplasmic 1)
- MKLN1 (muskelin 1)
- RPS4Y1 (ribosomal protein S4 Y-linked 1)
- SRGAP1 (SLIT-ROBO Rho GTPase activating protein 1)
- GPRC5A (G protein-coupled receptor class C group 5 member A)
- WDR43 (WD repeat domain 43)
- NQO1 (NAD(P)H quinone dehydrogenase 1)
- IGF2 (insulin like growth factor 2)
- NEGR1 (neuronal growth regulator 1)
- ERBIN (erbb2 interacting protein)
- HDAC9 (histone deacetylase 9)
- EGR1 (early growth response 1)
- PFN1 (profilin 1)
- CYP1B1 (cytochrome P450 family 1 subfamily B member 1)
- MAML3 (mastermind like transcriptional coactivator 3)
- TBC1D8 (TBC1 domain family member 8)
- BICC1 (BicC family RNA binding protein 1)
- KCNQ5 (potassium voltage-gated channel subfamily Q member 5)
- LDHA (lactate dehydrogenase A)
- LANCL1 (LanC like glutathione S-transferase 1)
- DOCK5 (dedicator of cytokinesis 5)
- PTK2 (protein tyrosine kinase 2)
- CITED2 (Cbp/p300 interacting transactivator with ED-rich tail 2)
- HMGA1 (high mobility group AT-hook 1)
- MTHFD1L (methylenetetrahydrofolate dehydrogenase (NADP+ dependent) 1 like)
- DENND4A (DENN domain containing 4A)
- UBASH3B (ubiquitin associated and SH3 domain containing B)
- AP2B1 (adaptor related protein complex 2 subunit beta 1)
- XRCC5 (X-ray repair cross complementing 5)
- UTRN (utrophin)
- PKM (pyruvate kinase M1/2)
- EIF3H (eukaryotic translation initiation factor 3 subunit H)
- TOP2A (DNA topoisomerase II alpha)
- ACTG1 (actin gamma 1)
- SEMA3A (semaphorin 3A)
- STC1 (stanniocalcin 1)
- ECT2 (epithelial cell transforming 2)
- PCNX4 (pecanex 4)
- CYRIB (CYFIP related Rac1 interactor B)
- SHANK2 (SH3 and multiple ankyrin repeat domains 2)
- POTEF (POTE ankyrin domain family member F)
- RHOA (ras homolog family member A)
- TM4SF1 (transmembrane 4 L six family member 1)
- ATP5F1B (ATP synthase F1 subunit beta)
- RASAL2 (RAS protein activator like 2)
- KHDC4 (KH domain containing 4, pre-mRNA splicing factor)
- HMGA2 (high mobility group AT-hook 2)
- EFNA5 (ephrin A5)
- SMAD2 (SMAD family member 2)
- RBPJ (recombination signal binding protein for immunoglobulin kappa J region)
- CSGALNACT1 (chondroitin sulfate N-acetylgalactosaminyltransferase 1)
- RERE (arginine-glutamic acid dipeptide repeats)
- USP34 (ubiquitin specific peptidase 34)
- RPL19 (ribosomal protein L19)
- DOCK4 (dedicator of cytokinesis 4)
- THBS1 (thrombospondin 1)
- RTN4 (reticulon 4)
- VIM (vimentin)
- ARHGEF28 (Rho guanine nucleotide exchange factor 28)
- BICD1 (BICD cargo adaptor 1)
- MBNL1 (muscleblind like splicing regulator 1)
- NFE2L2 (NFE2 like bZIP transcription factor 2)
- TMEM131 (transmembrane protein 131)
- RPLP0 (ribosomal protein lateral stalk subunit P0)
- KYNU (kynureninase)
- CNOT1 (CCR4-NOT transcription complex subunit 1)
- CHD9 (chromodomain helicase DNA binding protein 9)
- WBP11 (WW domain binding protein 11)
- ACACA (acetyl-CoA carboxylase alpha)
- TBC1D5 (TBC1 domain family member 5)
- SIPA1L1 (signal induced proliferation associated 1 like 1)
- PAWR (pro-apoptotic WT1 regulator)
- ANKRD28 (ankyrin repeat domain 28)
- NAV3 (neuron navigator 3)
- MAP1LC3B (microtubule associated protein 1 light chain 3 beta)
- TFPI (tissue factor pathway inhibitor)
- CCNL1 (cyclin L1)
- TBL1XR1 (TBL1X/Y related 1)
- NRG1 (neuregulin 1)
- LRPPRC (leucine rich pentatricopeptide repeat containing)
- BMPR1B (bone morphogenetic protein receptor type 1B)
- RICTOR (RPTOR independent companion of MTOR complex 2)
- DGKD (diacylglycerol kinase delta)
- NCEH1 (neutral cholesterol ester hydrolase 1)
- GLIS3 (GLIS family zinc finger 3)
- CHN1 (chimerin 1)
- RHEB (Ras homolog, mTORC1 binding)
- SPRED2 (sprouty related EVH1 domain containing 2)
- ASH1L (ASH1 like histone lysine methyltransferase)

Gene set: RMC-6236_NCI-H2030
RMC-6236 perturbation in NCI-H2030 cell line (Tahoe Therapeutics)
